# MYC OE MOUSE GSE55272 CREEDSID GENE 1826

Organism: Mus musculus
Source: Enrichr library TF Perturbations Followed by Expression
Set type: genes differentially expressed after knockdown, knockout, mutation or overexpression of the named gene
Resource: http://www.ncbi.nlm.nih.gov/geo/

Up-regulated or higher (308):
Abcb11 Abcc2 Acta2 Adam7 Adam8 Adamts4 Adamts1 Adck1 Ahsg Alb Aldob Ambp Angptl1 Anpep Apoa1 Apoa2 Apob Apobec1 Apoc3 Apoc4 Apoh Arhgap25 Tat Atf3 Atp1a3
Atp2a3 Atp6v0d2 Atp8a1 Atp8b1 Atp8b4 Azgp1 B4galt5 Bcl3 Bhmt C4bp C5ar1 C6 C9 Cadps Calhm6 Capg Cpb2 Casp4 Ccl19 Ccl2 Ccl3 Ccl7 Ccl8 Ccn5 Ccr5
Cd300ld Cd44 Cd53 Cd68 Cd72 Cd84 Cdkl4 Cdkn1a Cdkn2b Cdkn3 Cdr2 Cela1 Ch25h Chl1 Clec4d Col12a1 Col6a1 Col6a2 Col6a3 Col6a5 Cps1 Crisp2 CSF2RBP1 Csf3r Ctps1
Ctsk Ctss Cxcl10 Cxcl13 Cxcl2 Cxcr2 Cyba Cyp1a2 Cytip Ddah1 DEFB130A Dhrs9 Crp Dock8 Dpep2 Dtx4 Duoxa1 Dusp15 Elovl2 Elovl3 Ephb2 Eya1 F10 F2 F7
Fabp1 Fabp7 Fam110c Fdps Fetub Fgb Fgf13 Fgg Fgl1 Fyb1 Gadd45b Gask1b Gc Rgs16 Glrb Gnmt Gpnmb Gpr50 Gpx5 Gys2 Hamp Has1 Hck Hdac9 Hephl1
Hgd Hmox1 Hpd Hpse Hpx Hsph1 Icam1 Ido1 Ier3 Ifi30 Igfals Igkc Igkj1 Il18r1 Il1b Il1r1 Il1r2 Il1rn Il2rg Il6 Il7r Insig1 Irf8 Itgax Itgb2
Itih2 Itih3 Itih4 Itpk1 Jchain Jpt2 Kcnk3 Kng1 Lacc1 Lcn8 Ldlr Lilra6 LILRB1 Lilrb4a Lipf Lum Ly9 Mal2 Map1a Map3k20 Mat1a Mcoln2 Mest Mir24-1 Mir30e
Mir382 Mir410 Mir504 Mmp12 Mmp3 Mmp8 Mogat2 Mpeg1 Mrc2 Mrgprg Ms4a4a Ms4a7 Mstn Mtarc1 Muc15 Myd88 Myo1f Nckap1l Nedd4l Nfil3 Nfkbid Nkain2 Nkd1 Nr4a3 Hrg
Nrip2 Nup210 Olfml3 Olr1 Orm2 Osm Otop1 Otulinl Oxtr P2ry6 Pah Palld Panx1 Paqr9 Pcolce2 Pde7a Pde7b Peg10 Pfkp Pla2g5 Pla2g7 Plac8 Plaur Plek Plg
Plppr4 Prps1 Ptchd4 Ptx3 Pvt1 Pzp2 Rab29 Ret Rgs1 Cck Rnase9 Rnd1 Rrad Runx1 S100a8 S100a9 Saa2 SAA3P Saa4 Sack1d Sbno2 Selp Sla Septin9 Serpina6
Serpinc1 Serpind1 Sfrp1 Spp1 Sh3pxd2b Slamf8 Slc10a1 Slc11a1 Slc15a3 Slc25a19 Slc2a10 Slc37a2 Slc38a3 Slc38a4 Slc39a14 Slc41a2 Slc5a7 Slc7a11 Sorl1 Spaca1 Spi1 Spink8 Spry3 Spry4 Stambpl1
Stc1 Sting1 Synpo2 Syp Tdo2 Tfec Tfpi2 Tfr2 Thbs4 Timp1 Tm4sf19 Tm4sf5 Tmeff2 Tnfaip2 Tnfaip6 Tnip3 Lcp1 Tpcn2 Trdn Trem2 Ttr Tubb2a Ubd Ugt2a3 Ugt3a1
Ugt3a2 Unc79 Uox Vav1 Vgll3 Vstm2b Zbp1 Zwilch

Down-regulated or lower (138):
Acp3, Acsbg1, Acsm3, Acsm5, Adcy8, Adgrg2, Adrb3, Agr3, Angpt1, Ankef1, Ano5, Dao, Art3, Atp1b1, B4galnt2, Bbox1, Bhlhb9, Bhlhe41, Bpi, Calml3, Calml4, Capsl, Ccl28, Ccni, Cd79a,
Cda, Cdh19, Celsr1, Celsr2, Cftr, Chad, Ciart, Cldn10, Cldn2, Cldn22, Clic6, Cuzd1, Cxcr5, Dbp, Dcbld2, Dcdc2a, Dnaaf11, Dnah12, Efcab10, Elf3, Enkur, Epcam, Erbb4, Fam13a, FAM183BP,
Fam216b, Fermt1, Fign, Fmo3, Folr1, Fosb, Gjb3, Gmnc, Gpx3, Greb1, Gsta4, Gstm5, Gstt1, Gulp1, Hmgn3, Hmgn5, Hnf1b, Hydin, Inmt, Kcnk1, Kcnmb1, Lce3b, Lgals2, Lrp2, Mcoln3,
Meig1, Mir122, Mir568, Mlf1, Mmd2, Mmp7, Mogat1, Morn4, Mturn, Mucl1, Nap1l3, Nme5, Nr1i3, Nrg4, Pax8, Pck1, Per3, Perp, Plet1, Ppargc1a, Ppil6, Ppp1r36, Prm1, Prrg4, Ptprz1,
Rasd1, Rbm11, Rdh16, Rorc, Rrs1, Rsph4a, S100a1, Sfxn1, Slc26a3, Slc43a1, Slc4a4, Slc9a3, Smim5, SNORA2C, Snord33, Snord57, Snord68, Sntn, Spa17, Spag6, Sqor, Srd5a2, St6galnac5, Sult1c2, Sult1e1,
Susd4, Syt10, Syt14, Tceal1, Tef, Tinag, Tlcd4, Tmed6, Tmem212, Tst, Ttc8, Usp50, Zyg11a

Study: GSE55272
